Gene list: LJP009 HA1E 24H-KIN001-055-0.12
Species: Homo sapiens
Database: Enrichr library LINCS L1000 Chem Pert
Set type: genes differentially expressed after treatment with a drug or compound
Resource: https://clue.io/

Up-regulated or higher (41):
- ATP6V0E1 (ATPase H+ transporting V0 subunit e1)
- CD36 (CD36 molecule (CD36 blood group))
- CD69 (CD69 molecule)
- CMAHP (cytidine monophospho-N-acetylneuraminic acid hydroxylase, pseudogene)
- CXCL13 (C-X-C motif chemokine ligand 13)
- DDX17 (DEAD-box helicase 17)
- DSP (desmoplakin)
- EEF1D (eukaryotic translation elongation factor 1 delta)
- FAM30A (family with sequence similarity 30 member A)
- FOLR1 (folate receptor alpha)
- GSTM3 (glutathione S-transferase mu 3)
- HOPX (HOP homeobox)
- ID4 (inhibitor of DNA binding 4)
- IGKC (immunoglobulin kappa constant)
- IGKV1-5 (immunoglobulin kappa variable 1-5)
- IGKV4-1 (immunoglobulin kappa variable 4-1)
- IL6ST (interleukin 6 cytokine family signal transducer)
- ITM2A (integral membrane protein 2A)
- LCP2 (lymphocyte cytosolic protein 2)
- MFHAS1 (multifunctional ROCO family signaling regulator 1)
- NID2 (nidogen 2)
- NRIP1 (nuclear receptor interacting protein 1)
- PLBD1 (phospholipase B domain containing 1)
- RASGRP1 (RAS guanyl releasing protein 1)
- RBP4 (retinol binding protein 4)
- RGS1 (regulator of G protein signaling 1)
- RPL14 (ribosomal protein L14)
- RPL27A (ribosomal protein L27a)
- RPL37A (ribosomal protein L37a)
- RPL38 (ribosomal protein L38)
- RPLP2 (ribosomal protein lateral stalk subunit P2)
- RPS11 (ribosomal protein S11)
- SELL (selectin L)
- SET (SET nuclear proto-oncogene)
- SH2D1A (SH2 domain containing 1A)
- SLC11A2 (solute carrier family 11 member 2)
- SLC1A3 (solute carrier family 1 member 3)
- SNRPE (small nuclear ribonucleoprotein polypeptide E)
- SPINK2 (serine peptidase inhibitor Kazal type 2)
- TFPI (tissue factor pathway inhibitor)
- WT1 (WT1 transcription factor)

Down-regulated or lower (20):
ISG15, CCL2, SCD, MKNK1, RGCC, HLA-DPA1, CXCL14, MOK, HLA-DRA, H4C3, SPOCK1, ENPP2, IPO13, CAST, TGFBI, GNAS, TNFRSF21, PRAME, FST, CD74
